Perturbed factor: IRF7 (DataSet_01_282)
Species: Homo sapiens
Database: KnockTF
Method: differential expression after knockdown or knockout of a transcription factor or cofactor; direction is not given

Most changed genes, in the source's order (500):
IRF7, CSGALNACT2, KRT75, EMP3, CNFN, NT5E, RAET1L, SUSD1, CCM2, EDN1, KIAA0040, SBSN, RSAD2, GAS1, HMGB2, DUSP6, CXCL14, BBOX1, HSD17B2, CXCL10, HMGB3, ERLIN1, CYP2C18, GRPEL2, HIPK1,
NOD2, PLEK2, CALML5, IFIT2, BAMBI, TNFSF11, PTP4A2, GBP5, RDH12, HPSE, SFXN2, ALG1L1P, PPP2R2A, NMU, TSPAN4, PTPN14, PI3, HSPA1B, KRT80, GALNT7, PLLP, SERPINE1, HIPK3, G0S2, AGFG1,
LY75, IGFBP3, FIGN, CTNNAL1, SEMA3B, SPRR2D, DHRS9, ST13, ENTPD7, IFI44L, TREM2, SPRR2A, RAP2C, TFPI2, SPDEF, EPSTI1, S100A3, GON7, KRT6B, TINAGL1, ECHDC3, ARL4C, FOS, EPCAM, PKP1,
CRYM, SPRY2, TRNP1, FERMT2, CTH, CCDC80, PABPC4, EPGN, TAGLN3, AGPS, VNN3P, KRT6C, MYD88, KLHDC8B, HTRA1, NCOA7, TCEAL7, LIPH, CA2, GLIPR1, ALG10B, TMEM98, ATXN7L3B, MINPP1, DEPDC1,
OXSR1, ATP13A4, SLC15A3, HMGA2, PAM, SPOCD1, SDR9C7, TUFT1, NAA50, CNKSR3, CROT, EGR1, DHRS3, C1R, MZT1, LMNB2, APOBEC3A, SLC44A2, IL6, SPINK1, MX1, GBP2, NAP1L5, INPP5A, CDC6,
TMPRSS11B, TSC22D2, ARHGAP22, TTC39C, DCBLD2, SERPINB4, ALG2, TDG, ANKRD22, DAP3, FLOT2, KCNN4, IMPA2, ISOC1, IL33R, RNF185, MMP1, ZG16B, GAS6, MT1G, TLR5, GBP1, EGLN3, CPSF4, P4HTM,
METRNL, LY6G6C, KLHL15, DENND5B, PLD6, IFIT1, HLTF, PGLYRP4, ACO2, DLK2, LYSMD2, SERHL, HPS3, ADORA2B, DSC3, CLEC2B, HSH2D, A2ML1, RNASE7, FBH1, GRHL1, CDKN1C, VCAN, ST6GALNAC5, ENTPD3,
LIX1L, IFNE, FGF2, GPX7, PLPP2, MGLL, TEX101, LOXL1, GLS2, TPRG1, SNX24, OIP5, TTC3, PIP5K1B, NFIA, TXNIP, CXCL5, ALDH3B2, CMPK2, HSPB8, MARCKSL1, NET1, IL33, ANKRD29, DNAJB5,
WNT10A, RAB26, ASAP3, TCTN3, CYP1B1, MND1, TNFRSF9, PDLIM5, NEBL, LAPTM4A, TTC32, ANXA10, SPOCK1, PTAFR, FHOD3, RBFOX2, CMTM3, SH3YL1, TYMP, EPHX3, TSPAN1, SULT2B1, LAPTM4B, SERPINB7, ATF7IP,
BMERB1, ANKRD40, PNMA8A, DDB2, TKT, PPP2R5A, POU2F3, HMMR, PI4K2B, CIBAR1, CCN1, POGLUT3, CCL5, ZFP36L2, PPBP, DUSP3, NQO1, ATF3, STEAP4, DMRTA1, CGN, PSMB5, STMN3, TNFAIP3, VIM,
CMTM4, SLC5A1, MX2, MMP10, TUBA4A, AP2B1, TMPRSS11E, CENPV, TBPL1, NFIL3, ARG2, TAGLN, CHI3L1, DLX5, CDKN2B, JAG2, SPRED1, KIF21A, EID1, SLC39A10, TENT5A, CITED4, CD177, CAPN12, CCNB2,
SERPINB13, SLC6A8, TREM1, EGFL6, C19orf12, CPEB4, DKK3, RHCG, SULF2, ULK1, OAS1, NUDT21, PLPBP, LOC728752, RASGEF1B, ZNF773, IL10RB, EPB41L4A, LYN, PIGS, TMED5, KLHDC7B, ACADM, TCIM, CHAC1,
CTSH, CDC20, PANK3, NDUFB2, LTBP2, EMP1, MYH14, SNAPC1, UBXN8, NIPAL3, MSN, MANEA, C11orf96, PTGS2, NEURL1B, STK38L, TGM1, C1S, CDR2, CALB2, ATAD2, PHLDA2, PLAGL1, KCNMA1, ANXA3,
GNPNAT1, SAR1A, ISG20, ATP4A, TUBA1A, EXOC6, XAF1, NT5DC2, CLYBL, EXT2, CHKA, SCN9A, PIGA, CXCL6, ATP2C2, AP1S1, KLHL7, E2F5, LYPD3, PRSS41, BEX3, PCLO, MTHFD2L, KCNK18, TRAK2,
CDCA7L, ARHGEF18, RAD51C, GMPR, WFDC5, LINC02877, MCAM, RAPGEF3, ADA, SNX16, FLJ23867, STX2, RIGI, UTP14A, ZBP1, BSPRY, STARD5, BICD1, PACC1, ZBTB5, KBTBD6, SCARB1, MRPL12, CYP2J2, MTX3,
INHBA, IKZF4, ITM2A, THBS1, PLD1, ACSL4, TP53AIP1, FIG4, CD55, SNIP1, TIAM1, FAABTP, MAP3K8, PIM2, TAF9B, HYI, IFI35, DST, IFIT3, FADS3, JAZF1, PCP4L1, CAMK2N1, TNFAIP8, S100A12,
SNCA, PRSS27, RECQL, ADRB1, ETV4, FAM114A2, COL21A1, EFNB2, MPRIP, ME1, GDPD3, BNIPL, SNORA33, MOAP1, SLC67A1-AS, STAG3L4, MAPK11, GLCE, PMEPA1, PSMD13, EPHA4, WASF3, GLTP, MYBL1, CPA4,
SPATA24, SLC6A9, NPDC1, PTTG1, TRIM8, VPS36, TDRD7, DCP1A, MXD1, POU2F2, USP54, GABRP, TGM3, CD72, RPL22, CDK2AP2, ANTXR2, ECT2, PDZD2, IRAK2, KRT23, NANOS1, HS6ST2, KLF4, LDLR,
CRTAC1, DDAH1, SYNC, FLVCR1, LIN28A, DSC2, HOPX, TMEM97, IL13RA2, DMKN, DNM3, CBLC, RPL27A, RNF217, ZNF841, CEP15, GJA1, PGBD5, CELSR1, MATN2, MMP14, OVOL1, CST6, SMYD3, PBX2,
B4GALT6, VRK2, HSPA2, CAVIN2, DRC10, RND1, STX1A, UBE2G2, NPM3, FAS, EID2, BICDL2, SLC20A2, BATF2, RORA, OAS3, LXN, CCDC14, ITGB2, SEC31A, TRAPPC6B, LAP3, REL, ZNF93, PCSK5
